Organism: Homo sapiens
Source: Enrichr library LINCS L1000 Chem Pert
Set type: genes differentially expressed after treatment with a drug or compound
Resource: https://clue.io/

Up-regulated or higher (24):
- ABCA5 (ATP binding cassette subfamily A member 5)
- AGRN (agrin)
- AKR1C1 (aldo-keto reductase family 1 member C1)
- ALDH6A1 (aldehyde dehydrogenase 6 family member A1)
- APLNR (apelin receptor)
- ARMH3 (armadillo like helical domain containing 3)
- ATXN7L1 (ataxin 7 like 1)
- BABAM2 (BRISC and BRCA1 A complex member 2)
- BLOC1S1 (biogenesis of lysosomal organelles complex 1 subunit 1)
- BNIP3L (BCL2 interacting protein 3 like)
- CAPZB (capping actin protein of muscle Z-line subunit beta)
- CHRD (chordin)
- CHRNA6 (cholinergic receptor nicotinic alpha 6 subunit)
- CRY2 (cryptochrome circadian regulator 2)
- CRYGC (crystallin gamma C)
- CSPG4 (chondroitin sulfate proteoglycan 4)
- ETHE1 (ETHE1 persulfide dioxygenase)
- FASTKD2 (FASTK mitochondrial RNA regulator 2)
- GAP43 (growth associated protein 43)
- HADHA (hydroxyacyl-CoA dehydrogenase trifunctional multienzyme complex subunit alpha)
- HESX1 (HESX homeobox 1)
- ICAM3 (intercellular adhesion molecule 3)
- ITFG1 (integrin alpha FG-GAP repeat containing 1)
- SLC37A4 (solute carrier family 37 member 4)

Down-regulated or lower (36):
BATF, NOTCH1, EPHX2, RENBP, STAMBP, CXCR5, ANXA2P2, NOX4, RAI14, CLEC16A, SMYD3, PATJ, NTRK2, KLK13, BCAR3, GRB7, RPAIN, DDX28, DSG2, PCLAF, ZNF83, HAVCR1, PRKCI, MTCL1, ZNF821,
ACBD3, PGRMC1, DTNA, DICER1, XK, KCNK5, KRAS, CFAP45, IQCH, NAXD, ABL1

Gene set: CPC008 VCAP 6H-BRD-K16618170-10.0
